# Bipenamol

Organism: Homo sapiens
Source: Enrichr library LINCS L1000 Chem Pert Consensus Sigs
Set type: genes differentially expressed after treatment with a drug or compound
Resource: https://maayanlab.cloud/sigcom-lincs/#/Download

Up-regulated or higher (244):
NBPF10 WASL OS9 GUCY1A1 CLSTN3 FBXO5 TCIM PRKCZ MYCN TPD52L1 IDH3A RASA4 RAB11FIP2 FBXL5 PLA2G2A PPP1R3C CLIC5 MTCL1 CALB1 CTSH PAXIP1 NME3 SDC4 PCP4 SLC6A8
GPX3 QPCT PLK1 FGL2 EMX2 SLC30A1 SLIT2 EDRF1 F13A1 TIMM13 DPYSL2 RXRA HMGN3 BGN UBE2S FABP5 MICU2 HPN REV1 DHRS11 BAHCC1 STK32B OSR2 FHL2 FASN
TCAF1 PPM1B TLK2 YTHDF1 RBM34 CRY1 CEACAM5 NNMT MAP4K3 ALDH2 METTL9 OSBPL8 PLS1 CA12 LGALS1 SPON1 ZIC1 MOK STUB1 GOLIM4 MGLL ALDH7A1 ANKRD10 SLCO4A1 BMP2
SLC39A8 ZNHIT1 SPINK1 STAB1 VCAM1 MED13L SERPINA1 TXNDC9 TLR4 ADAMTS3 THAP11 TRIM37 PTK2B TSPYL5 DBF4 GATA2 PDZK1 MAGED1 CTNNAL1 HOXA10 SOSTDC1 AMD1 SULT1C2 MYBL2 AKAP8
FLRT3 FKBP1B POSTN MAPK6 FIS1 CDH6 MPHOSPH9 AQP1 CXCL14 TAGLN2 MS4A6A APLP2 HIGD1A UNC50 POLE2 DUSP4 SLC27A3 LUM MPZL1 DLD S100A4 CST3 SOX9 NDUFB7 MEOX1
MRPL12 CLU IRAK1 DPEP1 ZMIZ1 PFKL AGRN IKZF1 PRDX2 HOXC6 MX2 TTC39A QKI HSPB8 DST CDKN2A MAP7 POP7 DAPK1 HOXC10 MAPKAPK2 GSTP1 E2F2 EML3 PDLIM2
HOXB6 NOTCH1 MMP1 RAP1GAP MAN1A2 CERS6 MMP2 RAMP1 MGP ITGAE LTBP4 FGF9 ACKR3 DSE EPS8 IGFBP3 DNAJB6 CTSD REEP1 TMT1A STK26 EFR3A SETD1B BAD TST
SNRPF PTMS DNM1 PROM1 PTPRE CCDC47 CD9 CYBA COG2 MMP7 COPE U2AF1 BCAM ING3 CFTR SLC4A2 TAX1BP3 PRELID3B SUB1 CPVL NAPA DDX10 NPY1R HOXB2 DDA1
NCOR2 NSDHL CHST2 CA2 TMEM176B VAV3 CEBPA TPPP3 NPAS2 CKB FBN2 CXCL2 NECTIN2 STRAP CAPZA2 DNAJA3 EEF1A2 PLBD1 SLC12A7 TUBGCP3 HOXB7 PCBP4 UGCG SRRM2 EFHD2
SLC24A3 ACTN4 SLC3A1 TGM2 TIMP1 DDX39A ARHGAP29 CLASRP HIC2 BRD4 MT1M NPTN MFHAS1 TNS1 EMP3 CD58 CALCA P2RX1 PLIN2

Down-regulated or lower (242):
AZGP1, PEG3, SLC2A5, IFI16, MED6, DIRAS3, RGCC, PI3, OXTR, CD69, PANK2, JPT2, TNFAIP3, RTCA, KRT14, ZBTB10, PRKCH, BPHL, CORO1A, TMEM230, F3, HLF, MARCKS, UTP14A, ASPH,
CNR1, ROBO1, SYT17, AHCYL1, UCHL1, LYN, CCT4, A2M, SRPX2, LCK, CD40, VPS37B, BEX3, BCL2A1, SUPV3L1, PLA2G4A, EIF1AY, AKT3, FCGBP, HAUS4, KIFAP3, MLPH, NQO1, ANXA1, HSP90AB1,
CNN3, COG7, PRTN3, SNX7, NLRP2, CD83, PSMD10, SNCA, BAMBI, DNTT, ZNF274, CDH3, SLCO1B3, IER2, SIRT3, MMP9, HLA-DQA1, CXADR, TPBG, ARPP19, SRD5A1, VLDLR, TBC1D31, FST, ACP6,
TRIM29, PHLDA1, DEPP1, TUBB2A, PGAP2, NEFH, BRCA1, LY96, ZNF395, DNAJA1, CASC3, EVI2A, PECR, SYNM, HSPA8, RRAGD, ALDH6A1, DCUN1D4, CXCL9, SLA, RPA2, HMGCL, DRC9, ABLIM1, DUSP2,
RPS6KA2, CTSL, TBX3, PABPC4, WLS, SLPI, IMPDH2, ATF3, NPM1, RSL1D1, MREG, SATB1, CD52, REEP5, PER3, CNN1, PADI2, WFDC1, KYNU, PARVA, TSPAN4, DLK1, KDM3A, ANG, CCL4,
SLC2A3, TRIB3, MYH11, MXI1, DDR2, SPRR3, MTHFD1, SVIL, SLC16A2, FAM171A1, TREM1, DHRS3, SRR, RGS1, IPO13, CCL5, PIGP, PIGB, SERPINE2, SKAP2, ENPP2, TYMS, CXCL8, DNMT3A, AK4,
CLEC2B, HSPA6, ME2, MYBPC1, ORC3, NIPAL3, MUC5AC, BCAT1, CYP2A6, HSD11B1, SLC7A11, MAGEA3, RRP12, IFITM3, GALNT6, TYRP1, MMP12, GCLM, GDI2, MMD, EIF3D, DAAM1, RAB3B, VAT1, CRK,
CSTA, MYO1B, S100A7, OGA, SPRED2, XCL1, MUC16, FMO4, HSPD1, CTH, PALMD, ADH5, GNMT, CXCL12, PIP, STEAP1, HOMER2, GREB1, AP1S2, ATP6V1D, S100A9, ZNF189, SORBS1, KRT17, CD8A,
STK10, PDE8B, CLIC4, DIPK1A, COL11A1, ERLIN2, ARG2, FUT8, PRKD1, IKBKE, PSRC1, ITPKB, CHI3L1, EDN1, SRPX, NMRK1, MAGED2, DEPTOR, KRT15, PCNA, IFRD2, CEP57, KRT5, ALCAM, MYLK,
MAL, HMGB2, SIRT5, TUBA1A, HSPH1, LCN2, ENPP4, LRRC15, PIR, ACTA2, CHST15, CST7, DDB2, PCK2, EPB41L4B, CAP1, RPS4Y1
